Set: PrPC_KO_GDS4352_359_mouse_Developing hippocampus from adults (3-mo-old)
Species: Mus musculus (genes given as human orthologs)
Database: Harmonizome dataset GEO Signatures of Differentially Expressed Genes for Gene Perturbations
Study: GDS4352
Link: http://www.ncbi.nlm.nih.gov/geo/query/acc.cgi?acc=GDS4352
Set type: gene perturbation
Association: gene-gene associations by differential expression of gene A following perturbation of gene B
Measurement: gene expression by microarray

Increased expression (240):
LCN2, JUNB, ATP1B2, ITGB7, CYP2B6, DTD1, ZDHHC5, INTS4, TUBB2B, PHF12, MTCH2, ZIC1, ZFP36, CCN1, MRPS35, CLEC4A, PLAC8, RASSF2, NPL, CD14, LGALS2, SLC39A8, ST8SIA5, PRR15, BFSP1,
OR10J5, C8A, ADM, GUCY2C, RBBP9, S1PR1, SLC8A3, C1QA, CNOT9, UMOD, SPINT1, TMEM98, TMEM176A, ALDH1A1, ASIP, ATP13A3, PM20D1, ADAMTSL4, ACAD8, LDHB, PPP5C, EBNA1BP2, RSAD2, RPRD1A, PROZ,
CAMK2A, OTOG, SGSH, SCGB3A1, CNMD, TCF21, RETSAT, DERL2, CNIH3, BMX, MEA1, SYTL3, SPARC, GAA, SPP1, FLII, SLC38A5, P4HA1, IER3, ARFGAP1, MRPS18B, MAL, SIGLEC8, IER2, DMP1,
LY86, OPN4, DELE1, UBA2, VWF, PTPRC, ALAS2, CH25H, EPAS1, SLC5A9, CCL2, VAMP1, AQR, RDH14, MEDAG, MOG, DUSP1, RNF167, CFH, NDUFV2, ICAM1, SOX9, HMBOX1, CASQ1, IFI30,
FABP5, C1QB, UCP2, COL4A1, FERMT2, CSHL1, AK1, DPH6, RHOG, SLC4A1, TTC36, PSMA4, MGAT4B, C1R, CLDN11, BPIFB2, ARC, NKX6-2, ISG20, MTHFR, MSN, KRT75, TMEM175, CTNNA1, GPR143,
ZDHHC3, PSMD7, C1QC, RNASEH2C, JRK, EEF1D, MECR, CDS2, NOP2, PNPLA8, BCL3, PSMF1, KLK10, MCAM, INO80E, ARF5, STAC, RASSF3, CLEC5A, TENT5C, PYGM, HIVEP2, COL4A2, JKAMP, COMMD1,
SLC15A1, RDM1, ITGB1BP2, H3C15, ATP5IF1, SPATS2, VPS26B, SUCLA2, TGM2, TPRA1, RABGAP1L, RCN2, PTAFR, EGR2, SLC39A4, CHMP3, CRADD, ADAMTS4, UBA7, CHD8, TCF15, IL9R, PGLYRP1, AURKB, PIP4K2B,
SOCS3, RASGRP1, ATF4, MOBP, ZNF146, ENSA, KCNA1, CXCL2, VPS28, ACER2, LRG1, TNFRSF10A, TRAF4, PNKP, MPV17L, RNF130, SEMA3C, GAMT, CTRL, ITGA3, MRPL52, FEM1A, FA2H, LY75, NR1D1,
PPFIBP2, ITIH3, IL2RG, JAG1, SLC30A9, NDST4, NDUFAF1, HSPG2, CPEB2, LCAT, NDUFB3, CDR2, PAPSS1, RHOJ, COASY, RIN2, LUC7L2, FAM227B, MINDY1, TBC1D23, PTPN1, CCDC88A, KCNA5, MELK, FOS,
IFNA4, RPS2, NCSTN, THYN1, SOD1, CDK2, NDUFB9, NUDT8, RNF214, DHRS11, ST6GALNAC3, TSPAN2, LRRC57, GLIS2, SOD3

Decreased expression (231):
ACIN1, ACOX2, ADAM18, ADD2, ADGRE5, ALCAM, ALDH2, AMMECR1L, ANGPT4, ANKRD10, ANXA7, AOAH, AQP1, ARHGAP20, ARL6IP1, ATPAF2, ATXN7L3, BAG2, BCKDHB, BLTP3A, BMP6, BNIP1, BRS3, C1orf159, C1QTNF3,
CACNB4, CACNG6, CALML4, CAMK1G, CAPRIN2, CATSPER1, CBL, CCDC59, CCT4, CDC7, CDK18, CFAP97, CHPF, CHRNA5, CHUK, CLCC1, CLK1, COL1A2, COL3A1, CPXM1, CREB3L1, CRNKL1, CSF2RA, CSGALNACT1, CSTF2T,
CTCF, CWH43, DDB2, DDX50, DFFB, DIXDC1, DMAC1, DNAI4, DPH5, DSTN, EEF1B2, EFEMP1, EGFL6, EHD1, EIF5, EIF5B, ELF2, EPB41L1, EPYC, ERLIN1, EXOSC8, F2, FAIM, FAM174B, FMO1,
FMOD, FN1, FOLR1, FOXP3, FRG1, FST, FUT9, GAD2, GALNT7, GATA2, GJB2, GJC3, GLCCI1, GLRA3, GOSR2, GPR34, GTF2I, GUCD1, HKDC1, HOXD12, HSD17B8, IDUA, IL17RB, ING1, IQGAP2,
ISYNA1, IVD, IVNS1ABP, KCNB1, KCNC1, KCNE2, KCNH1, KDM5A, KLRD1, KRT1, LIPC, LMBR1L, LRR1, MAPKBP1, MED20, METTL25B, MMP11, MMP23B, MPZL2, MYO1H, MYO5B, MYOC, MYPOP, NDRG4, NDUFAF4,
NEUROG2, NEXMIF, NIPSNAP3A, NOSIP, NR2C2, NRIP1, NT5C3A, NTS, NUP188, OGN, OR4C3, P3H3, PAIP2, PAN2, PCOLCE, PDCD5, PDE1A, PFDN1, PHETA2, PIGK, PLTP, PRDX2, PRKG1, PRNP, PRPF19,
PRSS21, PTDSS1, PTPN14, PUM1, RAB2A, RAB3A, RAP2A, RARS1, RB1CC1, RBM5, RBP1, RCC1, REXO4, RGS10, RIOK1, RNF20, RPP40, RREB1, RTN1, RUFY1, SARNP, SART3, SF3B6, SFXN3, SIM1,
SLC12A2, SLC16A7, SLC20A2, SLC25A28, SLC30A1, SLC44A2, SLC6A13, SLC6A20, SLC9B2, SLCO3A1, SNTB2, SNX11, SPG11, SQSTM1, SREK1, SRFBP1, STAG2, STT3B, SUN1, SYCP3, TARS1, TEN1, TFAM, THBD, TIGD5,
TJP2, TMCO5A, TMEM144, TMX1, TNFSF10, TNIP2, TOMM7, TP53INP1, TRIM29, TRIM39, TRMT10C, TRPC5, TTR, TUBD1, TUBGCP2, TXNRD2, UCN, UGGT1, UNC13B, VAT1, VPS39, WASHC4, WEE1, XRN2, ZBTB7A,
ZC3H3, ZEB2, ZFYVE26, ZKSCAN1, ZMYM1, ZMYM5
